Organism: Homo sapiens
Source: Harmonizome dataset Carcinogenome Chemical Perturbation Carcinogenicity Signatures
Set type: small molecule perturbation
Association: gene-small molecule perturbation associations by differential expression of gene following small molecule perturbation
Measurement: gene expression by L1000 assay

Increased expression (15):
CDPF1, MAP7, ZNF589, NUDT9, STIMATE, ANO1, NOTCH1, PFKL, P4HTM, RFNG, ABHD4, TRAM2, ABHD6, GATD3, GARRE1

Decreased expression (6):
IARS2, TSPAN4, SLC7A5, ST6GALNAC2, NT5DC2, DDX3Y

Gene set: CRCGN014_HEPG2_24H:B20
ethinyl estradiol 39.8 um perturbation at 24 h in HEPG2 (Carcinogenome)
